Organism: Homo sapiens
Source: Enrichr library RNAseq Automatic GEO Signatures Human
Set type: genes differentially expressed between conditions of a GEO RNA-seq study

Up-regulated or higher (250):
A2M, ABCB1, ABCG2, ABLIM1, AC027682.1, ACSL5, ACVR1, ADGRA2, ADGRF5, ADGRL2, ADGRL4, ADIPOR2, AGFG1, AHNAK, AL358113.1, ANGPT2, APCDD1, APOLD1, ARFGEF2, ARHGAP29, ARPC1B, ATP10A, B2M, BCL6B, BGN,
BSG, BTNL9, CALD1, CAV1, CAVIN1, CAVIN2, CCDC68, CCN2, CD34, CDH5, CEMIP2, CGNL1, CLDN5, COBLL1, CORO1C, CPD, CRIM1, CYSLTR2, CYYR1, DCN, DIPK2B, DLC1, DLL4, DOCK6, DOCK9,
DSP, EBF1, ECSCR, EDNRA, EEF1A1, EGFL7, EHD2, ELK4, ELOVL7, EMCN, EMP2, ENG, EPAS1, EPS8, ERG, ESAM, ESYT2, ETS1, ETS2, FAM89A, FGR, FLNB, FLT1, FN1, FOSL2,
FOXC1, FOXF1, GALNT15, GATA2, GBP4, GGT5, GIMAP4, GIMAP5, GIMAP7, GNG11, GNS, GPR85, GRAP, GTF2IP1, HEG1, HERC2P2, HERC2P3, HERC2P9, HERPUD1, HIGD1B, HIPK3, HLA-A, HLA-B, HLA-C, HLA-E,
HLA-F, HMCN1, HSPA12B, HYAL2, ID3, IFI27, IFI44L, IFITM1, IFITM3, IGF2, IGFBP7, IL18R1, IL1R1, INKA1, INSR, ITGA1, ITGA5, ITGA6, ITGB1, ITIH5, ITM2A, JAG2, JCAD, KDR, KIAA0040,
KLF6, LAMC1, LAPTM4A, LEF1, LHFPL6, LIMS2, LMO2, LRRC32, LSR, MCL1, MECOM, MFSD2A, MTUS1, MYH9, MYO1B, NEDD9, NES, NET1, NFIL3, NHEJ1, NHERF2, NID1, NKD1, NOSTRIN, NOTCH1,
NOTCH3, NOTCH4, NR2F2, NRP1, NRP2, OSMR, PALM2AKAP2, PAPSS2, PARP14, PARP9, PCDH18, PCSK5, PDCD4, PECAM1, PGR, PKN3, PLAT, PLEKHG1, PMAIP1, PODN, PODXL, PPFIBP1, PRELP, PRKCH, PRX,
PTMA, PTPN14, PTPRB, PTPRG, PTTG1IP, RASSF9, RBMS2, RGS5, RNF152, ROBO4, RP11-686D22.3, RP11-977G19.10, RPS11, RUNDC3B, SCARB1, SEMA3G, SHE, SHROOM4, SLC12A2, SLC12A7, SLC16A1, SLC2A1, SLC2A3P1, SLC30A1, SLC38A5,
SLC39A10, SLC52A3, SLC7A1, SLC7A5, SLCO2B1, SMOC2, SOX17, SPARC, SRARP, SRGAP2C, SRGN, ST6GAL1, STARD8, STOM, SVIL, SYNE2, TACC1, TAGLN2, TBC1D4, TBX3, TEK, TGFBR2, TGM2, THSD4, TIE1,
TIMP3, TJP1, TLN1, TM4SF18, TMCC3, TMEM51, TMOD3, TMSB10, TNFRSF6B, TNS1, TNS2, TPM1, TPM4, TPT1, TRGC2, TSC22D1, TXNIP, UACA, UTRN, VAT1, VWF, YBX1, ZFAND6, ZIC1, ZNF366

Down-regulated or lower (250):
ABCA2, ABCD2, AC002398.9, ACAP3, ADAM22, ADCYAP1, ADCYAP1R1, ADGRA3, ADGRB3, ADGRV1, AGAP12P, AKAP19, ANK2, ANKRD36B, AP5B1, APBA2, APC2, ARL16, AS3MT, ASPNAT, ASTN1, ATP2C2, ATP6V0A1, B3GAT1, BCS1L,
BMAL1, C1D, C4orf50, C8orf76, CABP7, CACNA1I, CACNG8, CAMK2B, CAMKMT, CATSPER2, CCDC136, CCDC144A, CCDC78, CCT6A2P, CDH18, CDH20, CDK14, CELF2, CHD5, CHRNB2, CIMAP3, CLCF1, CNKSR2, CNRIP1, COL10A1,
COL11A2, CPSF4, CSMD3, CTC-281F24.5, CTC-493P15.2, CTIF, DIRAS2, DLG2, DMKN, DMXL2, DNAAF11, DNM1, DPP6, DTD2, ECE2, EFCAB11, EFL1P1, EMX1, EPHA5, ERICH3, EXO5, FAIM2, FAM153B, FAM184B, FASN,
FAT2, FGFR2, FKBP1B, FLRT3, FOLH1, GABRA4, GAS7, GLB1L2, GLDC, GNG2, GPD1, GPR61, GRIA2, GRIA3, GRIN1, GRIN2B, GRM7, GSDME, H2AX, HMGCLL1, HPCA, HTT, HYAL1, IFTAP, IZUMO4,
KCNA2, KCNC1, KCNN3, KIF1A, KIF1B, KLK7, KRABD2, LA16C-431H6.6, LINC03040, LRFN2, MAGEE1, MAPK8IP2, MBP, ME3, MEGF9, MMP16, MTERF3, MTURN, MUC6, MYH15, NANOS1, NCAM1, NCDN, NETO2, NPTX1,
NQO2, NRG3, NRGN, NRIP2, NRXN1, NTM, NWD1, OLFML2B, OMA1, OR2H2, OTOF, PAH, PARVG, PCDH9, PCDHAC2, PCDHB18P, PCDHGA4, PCDHGB2, PDIK1L, PDZD4, PDZD9, PEX5L, PHAF1, PIGCP1, PITHD1,
PITPNM3, PKD1, PLCH2, PNMA8A, POLR1HASP, POU3F3, PRDM5, PRDX4, PSD3, PWP2, RAB11FIP4, RAD1, RAP1GAP, RAP1GAP2, RASAL1, RETREG2, RFX4, RGL1, RIMS1, RITA1, RP11-1280N14.3, RP11-295K3.1, RP11-313J2.1, RP11-393I2.2, RP11-403I13.4,
RP11-618P17.4, RP11-958N24.1, RP13-726E6.2, RPS6KA5, RRS1, RUSF1, RYR2, SALL1, SCN8A, SCN9A, SEC14L2, SEC14L5, SHB, SHC3, SHISAL1, SLC16A9, SLC22A17, SLC32A1, SLC4A10, SLC4A8, SLC60A2, SLC8A1, SLITRK2, SNPH, SNRPA1,
SNURF, SPDYE10, SPDYE15, SQLE, SRCIN1, SRGAP3, ST8SIA5, STYXL2, SUSD4, SV2A, SV2B, SYT1, SYT7, TAC3, TBC1D3L, TCAP, TFAP2E, TIMM29, TMEM59L, TNIK, TOM1, TOX3, TPPP, TRIM9, TRNP1,
TSPAN33, TYMS, UBE2S, UBTD2, ULK4, UNC119, UNC80, USP17L2, USP35, VASH2, VPS26B, WDHD1, WDR5, WFIKKN1, WI2-1896O14.1, ZFHX4, ZMAT4, ZNF180, ZNF223, ZNF483, ZNF667, ZNF77, ZNF787, ZNF831, ZNG1F

Gene set: Brain Microvessels Laser Microdissection GSE142209 1
Study: GSE142209
